# RBM7

Organism: Homo sapiens
Source: CM4AI KOLF21J CRISPRi Gene Perturbation Atlas, Harmonizome

Up-regulated genes (233):
AADACL3, ABCC12, ABCD2, ACVRL1, ADAM19, ADAMTS14, ADCY2, ADGRF3, ADGRG7, AGR3, AKNAD1, AKR1B15, ANKRD33, ANKRD60, ANXA8, APOD, ARMH1, B3GALT1, BCL2L15, BFSP2, BIRC3, BRD4, BSX, C10orf67, C19orf67,
C2CD4B, C6orf58, CAB39L, CAMK2B, CARD6, CARNS1, CASP4, CCDC68, CCDC83, CCNY, CD22, CDH23, CEBPE, CHRNA6, CIDEA, CIROZ, CKM, CLCNKA, CNTN5, COPZ2, CPN2, CRIPT, CSMD1, CTSS, CXorf65,
CYP51A1, DAO, DHRS7B, DHRS9, DNAAF8, DNASE1L2, DUSP8, DYNLRB2, ECH1, EDC3, EDDM3A, EEF1AKMT3, EIF4E1B, ELANE, EOMES, FAF2, FAM151B, FAM221B, FAM222B, FAM9B, FBXO47, FCER1G, FGF16, FIBCD1, FOXR1,
FZD1, FZD2, GATA6, GBA3, GBP4, GLUD2, GMCL2, GNA15, GNGT2, GNLY, GOLGA6C, GOLGA8B, GOLGA8N, GP1BB, GPR37L1, GREM1, GSDMA, GUCY2F, H2BC13, HBG2, HES2, HMX3, HSD11B1, HTR1B, HYAL4,
IFI16, IL12A, INHBB, KANSL2, KAZALD1, KCNA1, KCNA5, KCND3, KCNE1, KCNG1, KCNIP1, KCNK15, KCNT1, KLF17, KRT17, LMAN1L, LMNTD1, LOC124902436, LOC124906892, LRIT3, LRRC3, LRRC73, LVRN, MAGEB1, MAGEB17,
MED4, MEI1, MLH1, MMAB, MMD2, MMP14, MTBP, MYBPC1, MYO7A, NANOGNB, NCKIPSD, NIBAN1, NPAP1, NXNL1, OASL, OOSP3, OR52P1, OR56A1, PAOX, PARD6B, PCDHA7, PCDHB8, PDC, PDCD1LG2, PIK3R5,
PIWIL1, PKD1L1, PKDREJ, PLA1A, PLA2G5, PLCXD3, PLEKHG7, PNLIPRP3, PNPLA1, POP4, POTEI, POU3F2, PP2D1, PPP1R7, PPP3CC, PRDM12, PRDM13, PRF1, PSCA, PSKH1, PTPDC1, PTPRC, RABGGTB, RERE, RHBDD1,
RHOF, RNF113B, ROBO1, ROPN1L, RPRD1B, S100G, S100Z, SCRT2, SERINC4, SERPINA12, SERPINA6, SERPINB4, SERPINB8, SHANK2, SHISA9, SLC17A3, SLC26A4, SLC2A9, SLC30A2, SLC38A8, SLC9A2, SLCO2B1, SNAP29, SOSTDC1, SPATS1,
SPICE1, SPO11, SPRR2B, SPRR2F, SPX, SST, STPG4, TAF9, TBC1D3I, TBL1X, TECRL, TEX14, TEX29, TIPIN, TMEM237, TMEM272, TPCN1, TSHZ1, UPRT, UTP23, WHAMM, XAF1, XCL1, YY2, ZBTB42,
ZMYND10, ZNF280D, ZNF354B, ZNF425, ZNF503, ZNF616, ZNF655, ZYX
